# Gpbar1 Agonism Broad Blocking GSE57494 3

Organism: Homo sapiens
Source: Enrichr library RNAseq Automatic GEO Signatures Human
Set type: genes differentially expressed between conditions of a GEO RNA-seq study

Up-regulated or higher (250):
PINK1, TGFBI, NLRC4, APBB1IP, MFNG, SORL1, ZNF106, CERK, CNOT8, GALNT1, CRTAP, NAA16, PDGFC, PDK4, ST6GALNAC6, REPS2, KCTD15, INSR, CALML4, ZBED4, ITGAV, HTRA1, FBXL20, MYCL, CERS2,
FHL3, DENND1C, CTNND1, OSBPL11, CD9, FUCA1, UNC119B, GRAMD4, PHF12, TNS1, NISCH, GNAQ, HS2ST1, TASL, EVI5, SPIRE1, ADAM15, DENND11, ANKRD13D, ATG16L2, CSF1R, STK32C, KIAA0753, USP22, MERTK,
CTDSP2, CFAP119, CD36, BTBD2, PEAK3, CASD1, MXD4, ANKRD42, IFFO1, MYCBP, LIMD2, ZBTB4, ATRN, GAPVD1, SPOPL, MBTD1, LRP1, AKT1, CALHM2, NECAB3, SOCS6, DOK3, MEX3B, RCBTB2, DLG4,
POMGNT2, SLC16A5, PROC, GASK1B, TMT1A, TGFBR2, CMTM4, PLXDC2, ASGR1, KANK2, ANKRD50, PHKA2, ARHGEF40, SSH2, WDR37, IQCE, TP53INP1, MAN2A2, NCKAP5L, CAB39, GAS2L3, ARNT, ENG, TANC2, CEBPA,
MYG1, RMDN2, HS3ST1, OGFOD2, STK38L, TAPT1, NT5DC2, ADK, QSOX1, TSHZ1, ARHGAP9, RNF44, IFNGR1, EVI2B, ARL5A, PDE3B, PI4K2A, RTL5, TM6SF1, AGPAT1, IER5L, ZDHHC7, COTL1, ZNF395, SLC37A2,
ARHGAP26, SOCS5, ZNF609, APBB3, FRY, JMY, CAMKK1, KIAA0513, PRKACA, BICD2, HDAC5, CCR2, MAML3, ADD3, RNF166, ITSN1, HHEX, SNAI3, CST6, STX6, IMPA2, AP2A2, EEPD1, MAZ, FOS,
POMT2, TTYH3, HTR7P1, PPM1L, MTA1, DGAT1, PHETA1, CTDSP1, LRP3, OLFM1, PPP2R5A, MLXIP, NLRP12, CASS4, MARF1, WBP1L, MAVS, MAP3K2, RAB34, MEF2C, CD14, CDK19, KLHL36, OLR1, UBE4B,
FRAT2, ST6GALNAC4, ZCCHC24, ZNF219, AC011380.8, BAIAP2, FRAT1, MBP, SKI, CD300LB, ARHGAP35, ZNF652, PTGFRN, HPCAL1, SOCS7, MBNL1, DPY19L1, TMEM134, ADSS2, UQCC5, PLPPR2, PHC2, NRG1, WDR91, SSBP4,
GPR162, NCAPD2, MAP3K3, ALKBH5, PHOSPHO1, CHPT1, TGFBR1, AAK1, STAB1, PBX3, SLC46A2, CD37, TMEM52B, RREB1, PECAM1, ATP8B4, AGO4, ZYG11B, ZMIZ1, CD101, RAB4A, PXK, PDXDC1, PCCA, TMEM170B,
MAN1A2, EXTL3, SSBP3, PRX, DOCK5, INTS8, CHKA, JMJD8, YPEL3, GLIPR1, SLC49A4, PLXNA2, OPRL1, IRF2BP2, DOK2, ZFP36L2, SNX30, SLC19A1, CBX8, PKP4, RMND5A, ZNF689, DCUN1D4, RHOB, SLC4A7

Down-regulated or lower (250):
TNFSF10, PKIG, SERPINB1, MICU1, IL31RA, ISG20, XAF1, FRRS1, ETV7, RSAD2, MAP4K5, PDCD1LG2, CNDP2, MACC1, IL7, CYRIA, C1S, ASCL2, SQOR, CCL15-CCL14, IL12RB1, NEURL3, CD47, MT2A, CXCL10,
PHF11, LIMK2, INSIG2, PTGER4, PSMB9, GBP4, IFIT5, IL12A, APOL1, GBP5, IL15, SINHCAF, IL27, TRAFD1, STAT4, JAK2, LITAF, PIM1, GBP1P1, KCTD14, CFLAR, IL32, MAP6, SNX10, SUCNR1,
PSME2, BATF3, GBP1, CUL1, DNAJC6, LMNB1, CARINH, SMCO4, APOL2, FAS, TIFA, MUC1, IDO2, NBN, EBF1, CTC-479C5.12, HLA-L, IFIH1, MGLL, RAB12, SP140, CCR7, PSMA4, COBLL1, APOL6,
SYNPO2, KARS1, PARP12, CALHM6, NMI, GPR137B, UGCG, RNF213, SOCS1, DRAM1, MMP14, VEGFC, STAT5A, APOBEC3F, SLC31A2, HAPLN3, TBX21, RCN1, CSRP2, PML, CNTLN, LAP3P2, TRIP10, CMTR1, WARS1,
C1R, NLRC5, LIPM, JAG1, SAMD9L, CD80, ABI1, RFTN1, ANTXR2, DHX58, APOL3, KLF5, BCL2L14, CCDC50, PARP14, UPB1, NUB1, GRINA, P2RX7, VAMP5, PSMA2, DAPP1, PSMA5, TMEM255A, CD40,
ACOD1, IGF2BP3, AIM2, IL6, PPM1K, RXFP1, CSF2RB, MCOLN2, CD274, SERPINA1, PRPF3, TRIM21, TAP2, IFITM3, TNFSF13B, GUCY1A1, IL10RA, DTX3L, RUFY3, PALM2AKAP2, IL12B, TMEM63B, KIAA0040, ABTB2, TDRD7,
PDGFRA, IRF9, CIRSR, CMPK2, ANKRD22, SLAMF7, BATF2, PSMB2, CH17-78J1.1, B2M, BTN3A3, APOL4, HERC6, PARP9, RIPK2, SAMD4A, STAT1, GBP3, RRAGC, HMGB1P17, MOV10, LAP3, ARNT2, RIPOR2, TBC1D22B,
IRF1, PRRG4, CCL8, TRIM22, BCL2A1, SECTM1, SERPING1, KCNK5, PSME2P2, RP11-640M9.4, IDO1, XKR8, NRP2, PSME1, MMAA, SLC25A28, CSF2, BAALC, PLA1A, UBD, CAMK1G, TRIM26, CXCL9, OR2I1, IFITM1,
PSMB8, TAP1, EDN1, NEMP1, CXCL11, RNF115, BLVRA, CLIC2, PPP3CC, INHBA, LSS, PPA1, C2, PLAT, CASP7, STX17, PLAAT4, APOBEC3G, C19orf12, ASAP2, DDX60, C5orf15, CPAP, CFB, IL2RA,
RAB20, GYPC, KRT18P22, IL7R, GPR31, GRAMD1A, BTN3A2, CD38, EBI3, ITGA1, MSANTD3, RAB29, CCNA1, FBXO6, RP11-528A10.1, IL15RA, LYSMD2, SLC37A1, TXN, EPSTI1, DYNLT1, ITGB8, CD83, IFI35, UBE2L6

Study: GSE57494
